Set: VCL
Organism: Homo sapiens
Source: Harmonizome dataset CM4AI KOLF21J CRISPRi Gene Perturbation Atlas
Set type: gene perturbation
Association: gene-gene perturbation associations by differential expression of gene A following perturbation of gene B
Measurement: gene expression by RNA-seq
vinculin. Vinculin is a cytoskeletal protein associated with cell-cell and cell-matrix junctions, where it is thought to function as one of several interacting proteins involved in anchoring F-actin to the membrane. Defects in VCL are the cause of cardiomyopathy dilated type 1W. Dilated cardiomyopathy is a disorder characterized by ventricular dilation and impaired systolic function, resulting in congestive heart failure and arrhythmia. Multiple alternatively spliced transcript variants have been found for this gene, but the biological validity of some variants has not been determined. [provided by RefSeq, Jul 2008] (NCBI Entrez Gene Database, 7414)

Increased expression (227):
TERB1, ADGRE3, PRDM6, IDI2, CACNG1, MEOX2, TMEM150B, SUSD2, PAPOLB, ADH1A, RNF222, EBF2, SLC5A4, GRK7, TMEM238L, CCDC83, ITIH2, CNR2, RAD9B, OVCH2, CABCOCO1, SSC5D, TMEM151A, CX3CL1, PDIA2,
PDYN, CABP4, PRICKLE4, SPINK4, SPAM1, RXFP4, AKR7L, CHRND, DNAJC5B, CASP5, DDN, MEIKIN, NUDT18, ADAT3, OR5V1, HBD, NT5E, OSR2, FAM216B, SMIM3, LCN15, IL5RA, PDE7B, MBD3L3, SYCP3,
CEP295NL, GPR26, POSTN, ADAMTSL5, MPO, HRH1, SPMAP2L, EIF2S3B, MCHR1, AVPR1A, LTB4R2, HEY1, CMKLR1, GPR37L1, IMPG1, OR8G1, MAP3K20, TTLL13, MAP3K4-AS1, LY6L, CFAP299, PCARE, RNF227, KASH5, GK3,
HTD2, DERPC, C4orf50, SDR16C5, UGT2A1, CALCA, IRF5, CATSPERH, PTPRN, PRB4, FOXD1, CD300E, NRN1, TMPRSS11D, OR51B5, CD79A, PXDC1, PABPC1L2B, MYH13, TPTE, TACSTD2, CACNA1S, NPIPB9, UROC1, IDO2,
HLF, ETV2, GBA3, CAMK2A, GOLGA6B, AKNAD1, KCNF1, SPATA4, TBXA2R, PCDHGA4, PCDHGA2, TMEM139, CCL15, KLF2, ZNF547, DES, PHOSPHO1, ALAS2, TFAP2A, GRIN1, KCNS2, AQP3, PRSS2, SLC9B1, ANKRD63,
ISL2, ANKS4B, P2RX1, CAPSL, MSMP, ERVV-1, KLHDC1, SERPINB4, CCNA1, PATL2, C22orf31, DRC1, SRD5A2, PSG6, TMEM31, RAB40AL, LRRK2, COL6A5, PRPH, MESP1, FGR, CFAP61, ITGB6, PIP, CRHBP,
CHST5, OR3A3, SHOX, WDFY4, DUOXA1, LEP, PLGLB2, R3HDML, PSORS1C1, CARNS1, GH1, WFDC13, APOA5, TMIGD3, RORC, LST1, SPRN, GRAP2, HCAR1, TPPP, GALNT5, RGPD5, APOL3, ACSM5, TRAPPC5,
RFC4, SNRNP27, ABRAXAS1, NOXO1, TSLIG2, FXYD5, PBRM1, UBR2, MUL1, ARHGAP35, DPPA4, BCLAF1, SMIM47, AQP1, NDUFA2, MAPK7, MIF4GD, TRPV1, ACSM1, COPZ1, SETD5, CCDC14, SLTM, UGT1A8, EGFLAM,
VAMP4, EFNB3, APEX1, FAT3, SKIC3, NUDT7, P2RX5, SLC3A1, RSPRY1, RAB33B, TMEM63A, MFSD6, UBE2N, SHISAL2B, ZNF280D, ETFDH, ZNF586, NDE1, C17orf75, GET1, SIPA1, WDR45, PAM16, DCUN1D1, SNX7,
PPP4R3A, MYH10

Decreased expression (114):
- MTMR6 (myotubularin related protein 6)
- RAC2 (Rac family small GTPase 2)
- PEBP4 (phosphatidylethanolamine binding protein 4)
- PYY (peptide YY)
- CYP3A7 (cytochrome P450 family 3 subfamily A member 7)
- PLA2G4A (phospholipase A2 group IVA)
- FOXP2 (forkhead box P2)
- SERTAD4 (SERTA domain containing 4)
- CD177 (CD177 molecule)
- TRMT10C (tRNA methyltransferase 10C, mitochondrial RNase P subunit)
- KLHL1 (kelch like family member 1)
- LRRC43 (leucine rich repeat containing 43)
- P2RX7 (purinergic receptor P2X 7)
- CCDC13 (coiled-coil domain containing 13)
- NGEF (neuronal guanine nucleotide exchange factor)
- FAM86B2 (family with sequence similarity 86 member B2)
- PRODH (proline dehydrogenase 1)
- DCAF4L1 (DDB1 and CUL4 associated factor 4 like 1)
- ARAP2 (ArfGAP with RhoGAP domain, ankyrin repeat and PH domain 2)
- ZC3H11A (zinc finger CCCH-type containing 11A)
- IL2RB (interleukin 2 receptor subunit beta)
- VCL (vinculin)
- EFHB (EF-hand domain family member B)
- SPAG8 (sperm associated antigen 8)
- PCBD2 (pterin-4 alpha-carbinolamine dehydratase 2)
- TM4SF1 (transmembrane 4 L six family member 1)
- KRT222 (keratin 222)
- ANKFN1 (ankyrin repeat and fibronectin type III domain containing 1)
- H4C2 (H4 clustered histone 2)
- PCSK1 (proprotein convertase subtilisin/kexin type 1)
- C11orf42 (chromosome 11 open reading frame 42)
- RTL5 (retrotransposon Gag like 5)
- LMNTD1 (lamin tail domain containing 1)
- WNT4 (Wnt family member 4)
- BHLHA15 (basic helix-loop-helix family member a15)
- HCLS1 (hematopoietic cell-specific Lyn substrate 1)
- CFAP73 (cilia and flagella associated protein 73)
- RASAL1 (RAS protein activator like 1)
- CNTFR (ciliary neurotrophic factor receptor)
- SERINC4 (serine incorporator 4)
- TNS1-AS1 (TNS1 antisense RNA 1)
- FAM151A (family with sequence similarity 151 member A)
- TMEM92 (transmembrane protein 92)
- INPP5E (inositol polyphosphate-5-phosphatase E)
- RPL24 (ribosomal protein L24)
- GABRE (gamma-aminobutyric acid type A receptor subunit epsilon)
- F12 (coagulation factor XII)
- IPCEF1 (interaction protein for cytohesin exchange factors 1)
- CTSK (cathepsin K)
- TRIM13 (tripartite motif containing 13)
- SPP1 (secreted phosphoprotein 1)
- EHD4 (EH domain containing 4)
- CRYAB (crystallin alpha B)
- PCDHGA6 (protocadherin gamma subfamily A, 6)
- PRSS35 (serine protease 35)
- GEM (GTP binding protein overexpressed in skeletal muscle)
- LPGAT1 (lysophosphatidylglycerol acyltransferase 1)
- ZSWIM1 (zinc finger SWIM-type containing 1)
- PXDN (peroxidasin)
- MZF1 (myeloid zinc finger 1)
- ZNF106 (zinc finger protein 106)
- CMTM8 (CKLF like MARVEL transmembrane domain containing 8)
- METTL1 (methyltransferase 1, tRNA methylguanosine)
- AP3D1 (adaptor related protein complex 3 subunit delta 1)
- VLDLR (very low density lipoprotein receptor)
- SIRT1 (sirtuin 1)
- MDM2 (MDM2 proto-oncogene)
- H2AC6 (H2A clustered histone 6)
- CRTC2 (CREB regulated transcription coactivator 2)
- WDR54 (WD repeat domain 54)
- PLCXD2 (phosphatidylinositol specific phospholipase C X domain containing 2)
- SH3D19 (SH3 domain containing 19)
- FIGNL1 (fidgetin like 1)
- XRCC3 (X-ray repair cross complementing 3)
- CNGB3 (cyclic nucleotide gated channel subunit beta 3)
- POLR1H (RNA polymerase I subunit H)
- SLC35H1 (solute carrier family 35 member H1)
- CHORDC1 (cysteine and histidine rich domain containing 1)
- FTCD (formimidoyltransferase cyclodeaminase)
- MYO1E (myosin IE)
- RMC1 (regulator of MON1-CCZ1)
- NOP58 (NOP58 ribonucleoprotein)
- ISY1 (ISY1 spliceosome associated protein)
- MCMBP (minichromosome maintenance complex binding protein)
- GALNT8 (polypeptide N-acetylgalactosaminyltransferase 8)
- NTNG1 (netrin G1)
- FA2H (fatty acid 2-hydroxylase)
- TMEM120A (transmembrane protein 120A)
- BICDL1 (BICD family like cargo adaptor 1)
- PHYHIPL (phytanoyl-CoA 2-hydroxylase interacting protein like)
- COL8A2 (collagen type VIII alpha 2 chain)
- CBX4 (chromobox 4)
- TCEANC (transcription elongation factor A N-terminal and central domain containing)
- HCN2 (hyperpolarization activated cyclic nucleotide gated potassium and sodium channel 2)
- PTGES2 (prostaglandin E synthase 2)
- ERGIC1 (endoplasmic reticulum-golgi intermediate compartment 1)
- KCTD16 (potassium channel tetramerization domain containing 16)
- FKBP5 (FKBP prolyl isomerase 5)
- RUFY3 (RUN and FYVE domain containing 3)
- PDCD5 (programmed cell death 5)
- GLYR1 (glyoxylate reductase 1 homolog)
- C2CD5 (C2 calcium dependent domain containing 5)
- RANGAP1 (Ran GTPase activating protein 1)
- NFIL3 (nuclear factor, interleukin 3 regulated)
- ARID4B (AT-rich interaction domain 4B)
- PGPEP1 (pyroglutamyl-peptidase I)
- LPCAT2 (lysophosphatidylcholine acyltransferase 2)
- TENT5D (terminal nucleotidyltransferase 5D)
- PTGR3 (prostaglandin reductase 3)
- IGF1 (insulin like growth factor 1)
- GPM6A (glycoprotein M6A)
- DUOX1 (dual oxidase 1)
- MMP21 (matrix metallopeptidase 21)
- MANF (mesencephalic astrocyte derived neurotrophic factor)
